Gene set: Targeting Activation-Induced Cytidine Deaminase GSE61523 1
Species: Mus musculus
Database: Enrichr library RNAseq Automatic GEO Signatures Mouse
Study: GSE61523
Set type: genes differentially expressed between conditions of a GEO RNA-seq study

Up-regulated or higher (250):
Efemp1, Sfxn3, Irx1, B4galt2, Hspb8, Hbegf, Akr1b8, Cdc42ep3, Capn2, Fez2, Rtl3, Cd248, Hoxa13, Mprip, Dbn1, Tinagl1, Itga5, Cpe, Fam149a, Ajuba, Tnfrsf12a, Zyx, Plod3, Ephb4, Plin2,
Numbl, Ahnak2, Serpinf1, Flrt2, Fstl1, Bgn, Arl8a, Tceal8, Cnn1, Mical2, Lgals1, Slc24a3, Akt1s1, Slc6a8, Acta2, Myl9, Cln8, Plxdc2, Adam15, Nkain1, Mfge8, Cald1, Maged1, Col1a1, Jph2,
Anxa1, Ltbr, Emp1, C1s1, Speg, Laptm4b, Nectin2, Gsn, 2310022B05Rik, Lce1h, Fam234a, Tagln, Pttg1ip, Fer, Cdk18, Creb3, Ldaf1, Niban2, Nnmt, Tpd52l1, Lmod1, Hoxb8, Hoxc5, Palm, Cdc42ep1,
Irx2, Tpm1, Me1, Mpzl1, Irx5, Actn1, Timp2, Slc1a6, Srxn1, Ccn1, P3h4, Nfix, Sulf1, Mxra8, Hmox1, Pdlim7, Gna11, Rcn3, Cmtm3, Gpr176, Tmbim1, Loxl1, Zfp703, Maged2, Hoxc6,
Hoxc10, Cdkn2a, Col1a2, Kcnk2, Dock5, Scn1b, Lzts2, Ryk, Ltbp2, Adamtsl3, Mcam, Ctsl, Ndn, Emp2, Cttn, Scara3, Fads3, Lamb2, Sdc2, Chpf, Gpc1, Lmx1b, Pofut2, Nfib, Trim3,
Cpt1c, Lpar1, Nbl1, Epb41l1, Homer3, Aga, Vat1, Plod1, Aebp1, Tent5b, Cul7, Ephb2, Pls3, Serpine1, Ddr1, Ehd2, Ak1, Csrp1, Dysf, Bex3, Arhgef40, Rhod, Stom, Csf1, Atosb, Phldb1,
Pcolce, Rhoj, Ccdc80, Sparc, Map6, Anxa3, Prrx1, C1qtnf5, Adcyap1r1, Mfap2, Gpx8, Gsto1, Rnase4, Cd63, Hoxd13, Ltbp3, Fbln5, Sgk1, Cavin2, Myo1d, Cdkn1a, Nr2f6, Hoxd8, Ctsb, Myadm,
Dstn, Smo, Creb3l1, Ctsa, Anxa5, Sat1, Cd151, Hoxb7, Dpep1, Tsku, Cdh18, Gng11, Serpinh1, Ror2, Tmem200a, Ccn2, Itgb5, Pam, Fkbp10, Ddah1, Rcn1, Loxl3, Hoxa11, Fhl1, Mmp14,
Rhou, Selenon, P3h3, Hoxa10, Ltbp1, Fkbp9, Ubtd1, Tnfrsf23, Abhd4, Spp1, Pdia5, Ccdc68, Mxra7, Rtn4, Kdelr3, Procr, En1, Tceal9, Snrpn, Map7d1, Plcb3, P4ha2, Snx7, Ngf, Ctsd,
Nptx2, Chrd, Qsox1, Rhoc, Epb41l3, Lix1l, Slc39a13, Ndrg2, Hexa, Pld3, Lrfn4, Syde1, Wsb2, Tcn2, Slc12a4, P3h1, Igfbp7, Actg2, Prmt2, Rsu1, Parva, Gli2, Axl, Ccdc136

Down-regulated or lower (250):
A630001G21Rik, AC125149.3, AC133103.1, Aicda, Arhgap15, Arhgap30, Arid5a, Auh, B3gnt5, Bach2, BC035044, Bcar3, Bcl11a, Bcl2l11, Blk, Btk, Ccl22, Cd19, Cd2, Cd52, Cd53, Cd74, Cd79a, Cd79b, Cecr2,
Chst10, Chst3, Cnr2, Cntrl, Cxcr5, Cyfip2, Cytip, Cyth1, Dennd4b, Dock10, Dock2, Elmo1, Fcer2a, Fcho1, Fcrl5, Fli1, Fmnl1, Gbp2, Gimap1, Gimap3, Gimap4, Gimap5, Gimap6, Gimap7, Gimap8, Gm26992,
Gpr183, Grap, H2-Aa, H2-DMa, H2-DMb1, H2-Eb1, H2-K1, H2-Ob, H2-Q5, H2-T23, Hells, Hivep3, Hsh2d, Hvcn1, Ighd, Ighe, Ighg1, Ighg3, Ighv1-12, Ighv1-14, Ighv1-18, Ighv1-19, Ighv1-22, Ighv1-26, Ighv1-34,
Ighv1-39, Ighv1-54, Ighv1-55, Ighv1-64, Ighv1-66, Ighv1-69, Ighv1-7, Ighv1-72, Ighv1-74, Ighv1-75, Ighv1-76, Ighv1-77, Ighv1-80, Ighv1-82, Ighv1-9, Ighv14-1, Ighv2-2, Ighv2-5, Ighv2-9-1, Ighv3-1, Ighv3-6, Ighv5-16, Ighv5-17, Ighv5-4, Ighv5-9-1,
Ighv6-3, Ighv6-6, Ighv7-3, Ighv7-4, Ighv8-12, Ighv8-8, Ighv9-1, Ighv9-3, Ighv9-4, Igkc, Igkv1-110, Igkv1-117, Igkv1-135, Igkv10-94, Igkv10-96, Igkv12-41, Igkv12-44, Igkv12-46, Igkv12-98, Igkv13-84, Igkv14-100, Igkv14-111, Igkv14-126, Igkv15-103, Igkv16-104,
Igkv17-121, Igkv17-127, Igkv19-93, Igkv2-109, Igkv2-112, Igkv2-137, Igkv3-1, Igkv3-10, Igkv3-12, Igkv3-5, Igkv4-53, Igkv4-55, Igkv4-57-1, Igkv4-59, Igkv4-70, Igkv4-72, Igkv4-80, Igkv5-39, Igkv5-43, Igkv5-45, Igkv5-48, Igkv6-15, Igkv6-20, Igkv6-23, Igkv6-25,
Igkv8-21, Igkv8-24, Igkv8-27, Igkv8-28, Igkv8-30, Igkv9-120, Igkv9-124, Iglc1, Iglc2, Iglc3, Iglv1, Iglv3, Ikzf1, Ikzf3, Il10ra, Il21r, Il2rg, Il4i1, Inpp5d, Irag2, Irf4, Irf8, Itgal, Jade2, Jak3,
Knl1, Lad1, Lbr, Lpxn, Ly86, Map3k1, Map4k1, Mef2c, Mndal, Ms4a1, Myb, Myo1g, Mzb1, Napsa, Ncapg2, Nfkb1, Nup210, Parvg, Pax5, Pcnt, Pglyrp2, Pik3ap1, Pik3cd, Plagl2, Plbd1,
Pou2af1, Pou2f2, Ppp1r16b, Prkcb, Psmb9, Ptprc, Ptprcap, Ralgps2, Rasal3, Rcsd1, Rhof, Rhoh, Rnase6, Runx3, Samsn1, Sash3, Sell, Sik1, Sit1, Slc25a19, Slc2a6, Slc43a3, Slc9a7, Smap2, Smc2,
Sorl1, Sp100, Sp110, Sp140, Spib, Srgn, St8sia4, Stat4, Tap1, Tap2, Tbc1d10c, Tent5c, Tespa1, Tlr7, Tnfrsf13c, Traf3ip3, Treml2, Unc93b1, Usp1, Wdfy4, Zbtb32, Zcchc18, Zfp280b, Zfp831
